Organism: Homo sapiens
Source: Harmonizome dataset Tahoe Therapeutics Tahoe 100M Perturbation Atlas
Set type: drug perturbation
Association: gene-drug perturbation associations by differential expression of gene following drug perturbation
Measurement: gene expression by RNA-seq

Increased expression (100):
DST BIRC3 HNRNPA2B1 DCBLD2 HNRNPA1 PDE4D NAP1L1 MKI67 HSP90AB1 RPS12 SMC4 ALDH1A1 PCDH7 YBX3 CALR ANXA1 HNRNPH1 HNRNPU CRIM1 LDHA KIF5B TOP2A CELF2 CALM2 ARL6IP1
SFPQ HSP90B1 ATP11A TPR EEF2 TPM3 ENO1 HSPA5 XPO1 PDGFC CUBN MATR3 PDIA6 SET ECT2 AFDN ERBIN NLGN1 EIF4G1 CENPF RERE HSPA8 TMEM41B ERBB4 CMIP
NIPBL LMO7 RPS3 SNCA SPTBN1 CEP192 NCEH1 PTP4A2 DDX5 YES1 MORF4L2 HMGB2 HSP90AA1 BIRC2 CRISPLD1 USP9X NPM1 CKAP5 TMSB10 NEK7 MYL12B NDC80 RPL23 NR5A2 SMARCA5
PEG10 TMCC1 ANLN PSMD11 KLF6 EFNA5 ARHGEF10 HNRNPD MARCHF6 TEAD1 KPNB1 CCDC47 RRM2 PDE4B PRRC2C PGK1 PRKDC EZR SRRM2 RAD21 MYH9 RPS7 CAVIN1 ABI2 AXIN2

Decreased expression (100):
- GAPDH (glyceraldehyde-3-phosphate dehydrogenase)
- AREG (amphiregulin)
- ACTG1 (actin gamma 1)
- VIM (vimentin)
- MMP12 (matrix metallopeptidase 12)
- ATP5F1B (ATP synthase F1 subunit beta)
- POTEF (POTE ankyrin domain family member F)
- TUBA1B (tubulin alpha 1b)
- RPS6 (ribosomal protein S6)
- RAB7A (RAB7A, member RAS oncogene family)
- HMGA2 (high mobility group AT-hook 2)
- EGR1 (early growth response 1)
- LRPPRC (leucine rich pentatricopeptide repeat containing)
- SCD (stearoyl-CoA desaturase)
- SEMA3C (semaphorin 3C)
- RPS23 (ribosomal protein S23)
- DKK1 (dickkopf Wnt signaling pathway inhibitor 1)
- BCHE (butyrylcholinesterase)
- HSPB1 (heat shock protein family B (small) member 1)
- HMGA1 (high mobility group AT-hook 1)
- PTMA (prothymosin alpha)
- GARS1 (glycyl-tRNA synthetase 1)
- RPLP2 (ribosomal protein lateral stalk subunit P2)
- RPS15 (ribosomal protein S15)
- MAP1LC3B (microtubule associated protein 1 light chain 3 beta)
- UBC (ubiquitin C)
- ANKRD12 (ankyrin repeat domain 12)
- SMURF2 (SMAD specific E3 ubiquitin protein ligase 2)
- ERRFI1 (ERBB receptor feedback inhibitor 1)
- ACTR2 (actin related protein 2)
- LRRTM4 (leucine rich repeat transmembrane neuronal 4)
- JMJD1C (jumonji domain containing 1C)
- VMP1 (vacuole membrane protein 1)
- SETD5 (SET domain containing 5)
- RPS29 (ribosomal protein S29)
- ZNF804A (zinc finger protein 804A)
- VDAC1 (voltage dependent anion channel 1)
- CHCHD2 (coiled-coil-helix-coiled-coil-helix domain containing 2)
- P4HB (prolyl 4-hydroxylase subunit beta)
- EHBP1 (EH domain binding protein 1)
- SLC2A3 (solute carrier family 2 member 3)
- SESN2 (sestrin 2)
- RPL19 (ribosomal protein L19)
- LDHB (lactate dehydrogenase B)
- TAS2R14 (taste 2 receptor member 14)
- RPS5 (ribosomal protein S5)
- SERPINB2 (serpin family B member 2)
- RPS16 (ribosomal protein S16)
- RPS21 (ribosomal protein S21)
- S100A10 (S100 calcium binding protein A10)
- RPS10 (ribosomal protein S10)
- RPS24 (ribosomal protein S24)
- MAP1B (microtubule associated protein 1B)
- PHLDA1 (pleckstrin homology like domain family A member 1)
- RAB10 (RAB10, member RAS oncogene family)
- NABP1 (nucleic acid binding protein 1)
- FXR1 (FMR1 autosomal homolog 1)
- IARS1 (isoleucyl-tRNA synthetase 1)
- H3-3B (H3.3 histone B)
- GCG (glucagon)
- RPS13 (ribosomal protein S13)
- TFPI (tissue factor pathway inhibitor)
- RBM3 (RNA binding motif protein 3)
- BABAM2 (BRISC and BRCA1 A complex member 2)
- RPL8 (ribosomal protein L8)
- TRMT112 (tRNA methyltransferase activator subunit 11-2)
- ANKRD17 (ankyrin repeat domain 17)
- WASF2 (WASP family member 2)
- AKAP12 (A-kinase anchoring protein 12)
- RPLP0 (ribosomal protein lateral stalk subunit P0)
- TASOR2 (transcription activation suppressor family member 2)
- HLA-A (major histocompatibility complex, class I, A)
- CBX3 (chromobox 3)
- PFN1 (profilin 1)
- RPS11 (ribosomal protein S11)
- ERO1A (endoplasmic reticulum oxidoreductase 1 alpha)
- RPL28 (ribosomal protein L28)
- TUBB (tubulin beta class I)
- GART (phosphoribosylglycinamide formyltransferase, phosphoribosylglycinamide synthetase, phosphoribosylaminoimidazole synthetase)
- PPDPF (pancreatic progenitor cell differentiation and proliferation factor)
- EIF4A1 (eukaryotic translation initiation factor 4A1)
- HDGF (heparin binding growth factor)
- UHMK1 (U2AF homology motif kinase 1)
- RSF1 (remodeling and spacing factor 1)
- ACLY (ATP citrate lyase)
- CPOX (coproporphyrinogen oxidase)
- RPL21 (ribosomal protein L21)
- CCND1 (cyclin D1)
- CUX1 (cut like homeobox 1)
- SCFD1 (sec1 family domain containing 1)
- BRD4 (bromodomain containing 4)
- DDIT3 (DNA damage inducible transcript 3)
- BRD2 (bromodomain containing 2)
- PRH1 (proline rich protein HaeIII subfamily 1)
- USP14 (ubiquitin specific peptidase 14)
- FNIP1 (folliculin interacting protein 1)
- FAU (FAU ubiquitin like and ribosomal protein S30 fusion)
- RPS25 (ribosomal protein S25)
- KLHL24 (kelch like family member 24)
- NAV3 (neuron navigator 3)

Set: Chlorhexidine (diacetate)_A-427
Chlorhexidine (diacetate) perturbation in A-427 cell line (Tahoe Therapeutics)
